Organism: Homo sapiens
Source: Harmonizome dataset Tahoe Therapeutics Tahoe 100M Perturbation Atlas
Set type: drug perturbation
Association: gene-drug perturbation associations by differential expression of gene following drug perturbation
Measurement: gene expression by RNA-seq

Increased expression (88):
- CD55 (CD55 molecule (Cromer blood group))
- UACA (uveal autoantigen with coiled-coil domains and ankyrin repeats)
- SIPA1L3 (signal induced proliferation associated 1 like 3)
- EFNA5 (ephrin A5)
- FAM13A (family with sequence similarity 13 member A)
- ELL2 (elongation factor for RNA polymerase II 2)
- DTNA (dystrobrevin alpha)
- ASPH (aspartate beta-hydroxylase)
- TRIO (trio Rho guanine nucleotide exchange factor)
- CD109 (CD109 molecule)
- MT2A (metallothionein 2A)
- CREB5 (cAMP responsive element binding protein 5)
- NAV1 (neuron navigator 1)
- PLCB1 (phospholipase C beta 1)
- SAMD4A (sterile alpha motif domain containing 4A)
- SEPTIN2 (septin 2)
- SBF2 (SET binding factor 2)
- SERPINE1 (serpin family E member 1)
- LRRFIP1 (LRR binding FLII interacting protein 1)
- COPA (coat protein complex I subunit alpha)
- NALF1 (NALCN channel auxiliary factor 1)
- ADAMTS6 (ADAM metallopeptidase with thrombospondin type 1 motif 6)
- KCNMA1 (potassium calcium-activated channel subfamily M alpha 1)
- KYNU (kynureninase)
- HERC4 (HECT and RLD domain containing E3 ubiquitin protein ligase 4)
- PCBP3 (poly(rC) binding protein 3)
- ARIH1 (ariadne RBR E3 ubiquitin protein ligase 1)
- USP34 (ubiquitin specific peptidase 34)
- RBM39 (RNA binding motif protein 39)
- ANK3 (ankyrin 3)
- KCMF1 (potassium channel modulatory factor 1)
- CEMIP (cell migration inducing hyaluronidase 1)
- GBE1 (1,4-alpha-glucan branching enzyme 1)
- ASCC3 (activating signal cointegrator 1 complex subunit 3)
- NKTR (natural killer cell triggering receptor)
- OGA (O-GlcNAcase)
- MYO1B (myosin IB)
- IMMP2L (inner mitochondrial membrane peptidase subunit 2)
- PABPC1 (poly(A) binding protein cytoplasmic 1)
- RPS27A (ribosomal protein S27a)
- CDH13 (cadherin 13)
- RPLP1 (ribosomal protein lateral stalk subunit P1)
- SLC8A1 (solute carrier family 8 member A1)
- COG5 (component of oligomeric golgi complex 5)
- KLF7 (KLF transcription factor 7)
- EGFR (epidermal growth factor receptor)
- PTPN12 (protein tyrosine phosphatase non-receptor type 12)
- ESYT2 (extended synaptotagmin 2)
- PDE10A (phosphodiesterase 10A)
- TMEM165 (transmembrane protein 165)
- IGF1R (insulin like growth factor 1 receptor)
- PRKCA (protein kinase C alpha)
- FMN1 (formin 1)
- LMO7 (LIM domain 7)
- MED13L (mediator complex subunit 13L)
- FMNL2 (formin like 2)
- LPP (LIM domain containing preferred translocation partner in lipoma)
- PITPNC1 (phosphatidylinositol transfer protein cytoplasmic 1)
- DSCAM (DS cell adhesion molecule)
- KTN1 (kinectin 1)
- FHIP1A (FHF complex subunit HOOK interacting protein 1A)
- TBC1D22A (TBC1 domain family member 22A)
- PDIA3 (protein disulfide isomerase family A member 3)
- PTPRM (protein tyrosine phosphatase receptor type M)
- B2M (beta-2-microglobulin)
- MARK3 (microtubule affinity regulating kinase 3)
- FN1 (fibronectin 1)
- FNIP1 (folliculin interacting protein 1)
- RPL26 (ribosomal protein L26)
- PKM (pyruvate kinase M1/2)
- RAB1A (RAB1A, member RAS oncogene family)
- S100A6 (S100 calcium binding protein A6)
- DCBLD2 (discoidin, CUB and LCCL domain containing 2)
- PDLIM5 (PDZ and LIM domain 5)
- GPHN (gephyrin)
- RPL15 (ribosomal protein L15)
- MACF1 (microtubule actin crosslinking factor 1)
- SPTBN1 (spectrin beta, non-erythrocytic 1)
- TPT1 (tumor protein, translationally-controlled 1)
- PHLDA1 (pleckstrin homology like domain family A member 1)
- AGAP1 (ArfGAP with GTPase domain, ankyrin repeat and PH domain 1)
- TMSB10 (thymosin beta 10)
- RPS17 (ribosomal protein S17)
- PRRC2C (proline rich coiled-coil 2C)
- ANKRD11 (ankyrin repeat domain 11)
- UBE2D3 (ubiquitin conjugating enzyme E2 D3)
- SLTM (SAFB like transcription modulator)
- PTMA (prothymosin alpha)

Decreased expression (100):
- HSPA5 (heat shock protein family A (Hsp70) member 5)
- VMP1 (vacuole membrane protein 1)
- IGF2 (insulin like growth factor 2)
- NDRG1 (N-myc downstream regulated 1)
- CD2AP (CD2 associated protein)
- TENM3 (teneurin transmembrane protein 3)
- SEMA3A (semaphorin 3A)
- NKD1 (NKD inhibitor of Wnt signaling pathway 1)
- SMYD3 (SET and MYND domain containing 3)
- ANKHD1 (ankyrin repeat and KH domain containing 1)
- ZFAND3 (zinc finger AN1-type containing 3)
- IGFBP3 (insulin like growth factor binding protein 3)
- P4HA1 (prolyl 4-hydroxylase subunit alpha 1)
- SLC5A3 (solute carrier family 5 member 3)
- NFAT5 (nuclear factor of activated T cells 5)
- ROBO2 (roundabout guidance receptor 2)
- MAML2 (mastermind like transcriptional coactivator 2)
- HSP90AB1 (heat shock protein 90 alpha family class B member 1)
- EEF2 (eukaryotic translation elongation factor 2)
- GPC6 (glypican 6)
- NAP1L1 (nucleosome assembly protein 1 like 1)
- EGR1 (early growth response 1)
- INTS6 (integrator complex subunit 6)
- ITGB1 (integrin subunit beta 1)
- RABGAP1L (RAB GTPase activating protein 1 like)
- MYCBP2 (MYC binding protein 2)
- RPL35A (ribosomal protein L35a)
- RPS12 (ribosomal protein S12)
- YWHAZ (tyrosine 3-monooxygenase/tryptophan 5-monooxygenase activation protein zeta)
- RICTOR (RPTOR independent companion of MTOR complex 2)
- GNB1 (G protein subunit beta 1)
- HDLBP (high density lipoprotein binding protein)
- ZNF638 (zinc finger protein 638)
- SQSTM1 (sequestosome 1)
- DENND1A (DENN domain containing 1A)
- EPS8 (EGFR pathway substrate 8, signaling adaptor)
- LRBA (LPS responsive beige-like anchor protein)
- RPS8 (ribosomal protein S8)
- KMT2C (lysine methyltransferase 2C)
- RAD51B (RAD51 paralog B)
- NAMPT (nicotinamide phosphoribosyltransferase)
- DLG1 (discs large MAGUK scaffold protein 1)
- HNRNPH1 (heterogeneous nuclear ribonucleoprotein H1)
- ZBTB20 (zinc finger and BTB domain containing 20)
- HSP90AA1 (heat shock protein 90 alpha family class A member 1)
- RTN4 (reticulon 4)
- CANX (calnexin)
- PGK1 (phosphoglycerate kinase 1)
- ACTG1 (actin gamma 1)
- SLC2A3 (solute carrier family 2 member 3)
- SLC38A2 (solute carrier family 38 member 2)
- CDC42BPA (CDC42 binding protein kinase alpha)
- PLOD2 (procollagen-lysine,2-oxoglutarate 5-dioxygenase 2)
- SYT1 (synaptotagmin 1)
- SND1 (staphylococcal nuclease and tudor domain containing 1)
- PTK2 (protein tyrosine kinase 2)
- ERRFI1 (ERBB receptor feedback inhibitor 1)
- NAV2 (neuron navigator 2)
- RB1CC1 (RB1 inducible coiled-coil 1)
- AHNAK (AHNAK nucleoprotein)
- RABGEF1 (RAB guanine nucleotide exchange factor 1)
- GAPDH (glyceraldehyde-3-phosphate dehydrogenase)
- ABL2 (ABL proto-oncogene 2, non-receptor tyrosine kinase)
- NRG3 (neuregulin 3)
- CARD16 (caspase recruitment domain family member 16)
- GMDS (GDP-mannose 4,6-dehydratase)
- ARID4B (AT-rich interaction domain 4B)
- ENO1 (enolase 1)
- ZSWIM6 (zinc finger SWIM-type containing 6)
- ASAP1 (ArfGAP with SH3 domain, ankyrin repeat and PH domain 1)
- CMIP (c-Maf inducing protein)
- GLG1 (golgi glycoprotein 1)
- AKAP9 (A-kinase anchoring protein 9)
- MBD5 (methyl-CpG binding domain protein 5)
- PIK3C2A (phosphatidylinositol-4-phosphate 3-kinase catalytic subunit type 2 alpha)
- UBR5 (ubiquitin protein ligase E3 component n-recognin 5)
- ANKRD28 (ankyrin repeat domain 28)
- ZNF292 (zinc finger protein 292)
- RPS6 (ribosomal protein S6)
- MMAB (metabolism of cobalamin associated B)
- POLR2A (RNA polymerase II subunit A)
- LDHA (lactate dehydrogenase A)
- ACTN4 (actinin alpha 4)
- MYO10 (myosin X)
- ANXA2 (annexin A2)
- RBPJ (recombination signal binding protein for immunoglobulin kappa J region)
- DST (dystonin)
- GPRC5A (G protein-coupled receptor class C group 5 member A)
- NIPBL (NIPBL cohesin loading factor)
- MYOF (myoferlin)
- LAMB3 (laminin subunit beta 3)
- FLNB (filamin B)
- PDE4D (phosphodiesterase 4D)
- CNKSR3 (CNKSR family member 3)
- HMGA1 (high mobility group AT-hook 1)
- VIM (vimentin)
- HMGA2 (high mobility group AT-hook 2)
- MYO1E (myosin IE)
- EXT1 (exostosin glycosyltransferase 1)
- FNDC3B (fibronectin type III domain containing 3B)

Gene set: Ralimetinib dimesylate_NCI-H596
Ralimetinib dimesylate perturbation in NCI-H596 cell line (Tahoe Therapeutics)
